# USF1 OE HUMAN GSE17300 CREEDSID GENE 2973 DOWN

Organism: Homo sapiens
Source: ChEA3 benchmark signatures
Content: genes that go down after a single transcription factor is knocked out, knocked down or overexpressed (GEO study)

Genes (195):
ACP6, ACTA2, ADCK1, AEN, AGA, AHSA2P, AJUBA, AMACR, AMN1, APBA3, ARHGAP5-AS1, ARRDC3, ASAH2B, ASTE1, ATG10, ATP9B, ATR, BBS10, BLTP3A, BMAL1, C2CD3, CC2D2A, CCDC150, CCDC181, CCDC66,
CEP41, CFAP263, CHKB, CLYBL, COX18, CTBS, CTTNBP2NL, CYB5R5, DCAF17, DDB2, DPH6, DUS4L, E2F2, EFCAB7, EIPR1, ELOA-AS1, EYA3, FHIT, FRA10AC1, FYCO1, GALK2, GDAP1, GORAB, GRAMD1C, GTPBP10,
HARS2, HCFC2, HELQ, HLA-DOA, HSPA4L, IFT172, IFT81, IFT88, ILF3-DT, INVS, IQCC, IQCH, IQCK, KAT14, KCNC1, KCNT2, KDM4D, KHDC1, KIF18A, KRCC1, KRT222, LDHC, LIG4, LINC00467, LINS1,
LPXN, LRRC49, LRRIQ3, METTL18, MKKS, MTA3, NEDD1, NFU1, NIBAN1, NPHP1, NRAV, NUDT16, NUDT7, ORC5, PAAF1, PAK1IP1, PBX4, PCK2, PEX1, PEX12, PHF14, PIBF1, PIDD1, PLA2G4A, POC5,
PPCDC, PPM1E, PRIMPOL, PRORP, PRR4, PTBP2, R3HCC1L, RAD51B, RAD54B, RBM18, RBM41, RDM1, RGS17, RIC8B, RNPC3, RPAP1, RPGRIP1L, RPP38, RSPH3, RWDD2B, S1PR3, SAPCD1, SAXO6, SENP8, SEPSECS,
SERP2, SETDB2, SGCE, SLC25A20, SLC25A21-AS1, SLC29A2, SLC2A12, SLC36A4, SLX4, SMIM19, SMIM20, SNHG11, SNHG8, SPATA17, SPATA7, ST7L, SUPT20H, SYTL4, TAMM41, TCF19, TCTN1, THAP10, THAP9, THUMPD2, TIPARP,
TMEM161B-DT, TMEM187, TMEM79, TNNI3, TRAF3IP3, TRAM2-AS1, TRIB2, TRIT1, TRPC1, TSC22D1, TSLP, TTI2, TXNRD2, TYW5, USP45, WASHC3, WDR24, WDR27, WDR54, WDR7, ZBED8, ZBTB9, ZEB1-AS1, ZFP41, ZKSCAN4,
ZMYM1, ZNF14, ZNF177, ZNF182, ZNF19, ZNF211, ZNF232, ZNF252P, ZNF45, ZNF585A, ZNF589, ZNF606, ZNF627, ZNF764, ZNF766, ZNF767P, ZNF879, ZSCAN12, ZSCAN21, ZSCAN9
